Organism: Homo sapiens
Source: Enrichr library Sciplex Drug Perturbation Signatures 2025
Set type: genes differentially expressed after treatment with a drug or compound
Resource: https://jaspar.elixir.no/

Up-regulated or higher (500):
PLEKHA6, KRIT1, NEDD4L, CPNE3, MYO9A, KRT8, ANK3, MALRD1, ZNF254, TOB1, SLC39A9, PHF3, TPT1, KLF6, YY1AP1, HEATR5A, DTNA, PIK3R1, SLC43A2, PPCDC, SPAST, DLG5, KCNK5, MCM9, GNGT1,
SOS2, ZFYVE1, PCDH9, MIDEAS, CACNG4, MYO16, ZNRF1, STK24, ARSG, JAK2, NRP1, CDK19, SLC1A2, ATL2, MYL12A, SIAH2, CREBRF, G3BP1, TRIM37, CLU, ENTREP1, CD24, ERGIC1, TAF12, CD44,
GRAMD1A, ACTR2, ABHD2, APPBP2, BCAS2, S100A13, NQO1, SIL1, FBP1, PRKD2, HS6ST3, MAP2K5, ZNF609, IRS1, TUFT1, CCSER1, FOXN3, TAPBP, CD59, TMEM63B, PDLIM5, DSTN, NAV1, BCAS3, NUFIP2,
ATXN3, PPDPF, VCL, VMP1, LITAF, ANKRD23, PFN1, TPM3, RBL2, COX7A2, USP8, TJP1, MARCHF1, COL18A1, WIPF1, STXBP5, GPATCH2, BCL2L1, RPL21, EEIG2, PRXL2A, TPD52, PFDN4, N4BP2L2, ABL2,
TENM3, P2RX4, PCLO, ATXN1, DCAKD, GOLGB1, SLC7A2, NUCB2, SLC38A1, GRN, RANBP9, STC2, LPP, MAP3K3, BRWD1, GPRC5A, MAPK10, SDCCAG8, WDR41, TMC4, CTNNA3, LATS1, CMYA5, PSPC1, COX6C,
EIF1, MACF1, DOCK9, NCAM2, RPLP0, ROCK2, EPG5, UBP1, ATOSA, DCAF6, PTPN14, GNS, STAG2, HIPK2, BAG3, GAN, SNED1, PRKCSH, COPA, SLC2A10, APOD, COX6B1, ARMC9, PATJ, VRK2,
BCL2, ERBB3, LARGE1, BABAM2, ARHGAP5, SPOP, SLC31A1, UBA52, NRCAM, LRBA, PRLR, THEM4, PTPN21, TSC22D1, WDR33, AUTS2, LPCAT1, FIS1, ARF4, XBP1, SNX3, NDFIP1, MYLIP, HS3ST3A1, OGA,
EZR, PREPL, ERC2, ELAPOR1, NR4A3, HELZ, SH3BP5, DLC1, R3HDM2, RIN2, DIAPH2, FAM234B, PCYOX1, ARFGEF1, PARP4, SRGAP1, PNKD, VEPH1, KMT5B, SRSF11, LRP11, ICA1, OSBPL9, CD55, IGFBP5,
IGF1R, TBC1D9, TPD52L1, YWHAB, CAV1, UBE2H, RNF19A, FLNB, KIAA0319L, CAPN9, AGPAT3, GULP1, HDAC8, PLXDC2, SOS1, COG6, SLC26A2, SNX14, ADAMTS9, RPL28, MYOF, TMEM64, RASSF8, MACROD2, COP1,
NXNL2, DYNLRB1, GATA3, SLC7A5, HMCN1, ADCY1, ADAMTS19, LNPEP, LLGL2, IQCN, JAK1, RHPN2, MCC, PDXDC1, CNOT1, BPTF, ERBB4, PCBP2, MYL6, PLD3, ST6GALNAC2, WSB1, MARK4, BRD10, SPPL2A,
SQSTM1, STARD13, HIF1A, RB1CC1, SFTPA2, GNB1, IRS2, MLPH, CCDC170, MKNK2, ENSA, TXNIP, TMEM135, TPM4, ATRNL1, NOCT, YWHAZ, CUTA, RGS6, ESR1, ECHDC2, SEC16A, PTPN13, CAB39, DMGDH,
PRELID2, FOSL2, CEP120, LRRFIP2, LPGAT1, CTNND1, UBE4A, PSMD14, EPB41L1, SGMS1, ABCC5, TMED10, KHDC1, NEDD9, SNX29, COBLL1, KLK11, ZMYM4, ZNF394, ATP6V1H, VPS13B, EXOC6B, GPC6, BCAS1, CDSN,
SACK1B, GREB1, PTPRG, PHF8, ZNF217, RPS11, MYO1E, HS2ST1, ZKSCAN1, LYPD6B, NR3C1, CA2, SEZ6L2, DMXL2, DEPTOR, AVL9, LDHD, AHNAK, HIP1, ZMYND11, LRRC58, CFLAR, UBR3, LATS2, WIPI1,
PRRT3, ARSD, PFDN1, ABHD18, CLIP1, ARHGAP10, ZNF280D, DOCK6, TMEM117, PAPSS2, ATP6V1G1, PDCD4, NPNT, ADGRG6, NPEPPS, RBM26, CLDN3, RIPK1, SLC25A25, EIF1AX, ALCAM, PKP4, SLC16A6, FHIT, CD2AP,
DCDC2, HP1BP3, TMEM164, MBD5, SASH1, CNKSR3, PIP5K1A, PAWR, AK1, LYPD6, MXD4, AKAP9, SARAF, NAALADL2, RUSC2, FHIP1A, TMPRSS4, NECAB1, ABHD17B, CLIC4, RARG, SFXN2, CSRP1, TRIM33, PGR,
CNOT6L, PPIP5K2, FREM2, SLC38A2, WAC, TM7SF2, SPTSSB, PHYKPL, H4C8, DSCAM, LARP4B, AOPEP, TSPAN12, UBE2G2, TAOK3, RHOBTB3, TOP2B, POGZ, ZMYM5, NRG3, TOM1L1, RALGPS2, SVIL, RNF43, UBE2B,
TMED8, PIK3CA, BTBD9, GOLGA2, CPEB4, GNPTAB, ATRX, MED13L, GLRA3, SRSF4, PCNX4, MBTPS1, PARD6B, ZNF804B, TESK2, NCOR1, PREX1, TMEM192, IVD, ZNF346, ATP8B1, DIP2C, ARHGAP24, HLA-E, ACTN4,
TDRD3, PLEC, H3C4, GSN, LDLR, TMCC1, NOS1AP, HIBCH, SLC19A2, MORF4L2, PRKCH, LGALS3, SLC35F5, PARD3B, COL12A1, ASTN2, SEC62, ALG13, FGFR2, UBQLN1, CD9, ARID4A, RSF1, FOXO3, SELENBP1,
FAM234A, RDX, TBC1D8, ABCA5, EPB41L5, ABHD17C, THRB, SLC24A3, CYP20A1, METRN, SMIM14, RABGAP1L, NBEA, CALCR, FGD3, DENND4A, KDM5B, CLDN4, PUM1, TPM1, CEP290, BCAS4, COL5A1, GSR, IDI1,
ATXN7, VPS8, RPS9, TUBA1A, SCUBE2, COG7, LYN, WWTR1, ZSWIM6, ZFHX3, ERMP1, NMD3, KDM3A, GSTM3, BASP1, TXNRD1, TNRC6B, PTTG1IP, P4HTM, UBE4B, BLVRB, TAOK1, COBL, PTPN12, UGCG

Down-regulated or lower (499):
ABCA12 ABCC1 ABHD3 ABL1 ACAP2 ACIN1 ACTG1 ACTN1 ADAM10 ADAR ADIPOR2 AGAP1 AGFG1 AGR2 ALG8 AMBRA1 ANKRD17 ANKRD27 ANKS1A ANKS1B ANP32B APBB2 APLP2 AQR AREG
ARHGAP11B ARID1A ARID1B ARID4B ARL15 ASAP1 ASCC3 ASH1L ASPM ATAD2 ATP1A4 ATP8A2 ATXN2 AURKA B3GALNT2 BAZ1B BAZ2B BIRC6 BMP7 BMPR2 BRCA1 BRCA2 BRD4 BRI3BP BRIP1
BSG BZW2 CA12 CACNA1C CALM2 CAMK1D CAMKMT CAMSAP1 CARMIL1 CASK CBFA2T2 CBX1 CBX3 CBX5 CCAR1 CCDC88C CCDC91 CCND1 CCNY CD81 CDPF1 CENPB CENPE CENPF CENPP
CERS6 CHD4 CHD7 CHLSN CKAP5 CLSTN2 CLTA CLTC CMSS1 COG5 COL4A5 COX8A CPA6 CSDE1 CSE1L CTBP2 CTCF CTDSPL2 CTNND2 CTPS2 CXXC5 CYBA CYRIB DAAM1 DCAF7
DDB2 DDX56 DDX6 DGKH DHDDS DIAPH1 DIP2A DNA2 DNAH14 DNAJC1 DNAJC11 DNAJC2 DNAJC22 DNAJC5 DNM2 DNMBP DOCK4 DPEP2 DPP8 DSPP DYNC1H1 DYNC2I2 DYNLL2 DYRK1A E2F6
ECD ECE1 EEF1D EEIG1 EID1 EIF2AK2 EIF3A EIF3B EIF3E EIF4G3 EIF5B EMP2 ENO1 EP400 EPN2 EPRS1 ERRFI1 EVL EXOC4 EYA2 FAF1 FAF2 FAM120A FANCA FANCC
FANCI FAU FBXL17 FDPS FLNA FOXK2 FOXP1 FUT8 GAK GALNT1 GAPDH GAREM1 GATAD2B GIGYF2 GINS2 GLG1 GLYR1 GMDS GNA12 GNAS GOLGA4 GPBP1 GPHN GRB2 GRHL2
GSE1 GSK3B GTF2IRD1 GTF3C1 H1-10 H3-3B HECTD1 HECTD4 HM13 HNRNPD HNRNPR HNRNPU HNRNPUL1 HSP90AA1 HSP90AB1 HSPB1 HSPD1 IFI6 IKBKB INPP4B INTS2 IST1 ITCH JARID2 JMJD1C
KARS1 KAT6A KIF20B KIF2A KMT2C KPNB1 KRT18 KRT19 KRT80 KTN1 LAPTM4A LARS1 LCOR LDLRAD4 LGALS3BP LOXL2 LRIG1 LRP5 LRPPRC LY6E MAP3K1 MAP3K20 MAP7 MARK3 MBOAT7
MCCC2 MCM10 MCM4 MDGA2 MDM2 MECOM MED13 MKI67 MLLT3 MRPL13 MSH2 MSI2 MTA3 MTDH MTHFD1 MYBL2 MYO10 MYO5C NAA15 NAA25 NACC2 NALF1 NCAPG2 NCOA1 NCOA3
NDUFAB1 NDUFAF6 NDUFB9 NEBL NECTIN2 NEO1 NF1 NFAT5 NFIB NME1 NOLC1 NOP56 NOP58 NOTCH3 NPM1 NR6A1 NRDC NRIP1 NSD2 NSMCE2 NT5C2 NUMB NUP153 NUP160 NUP210L
OPA3 ORAI2 OSBPL10 PA2G4 PABPC1 PACS1 PARD3 PBX3 PCMT1 PCNX2 PDS5A PEBP1 PFKL PHB2 PICALM PIK3C2A PIP4K2A PKM PLCB1 PLXNA4 PMEPA1 PMM2 POLR1A POLR2L POTEF
PPFIA1 PPIB PPIG PPM1G PPP1R12A PPP1R13B PPP1R13L PPP2R3C PPP3CA PRC1 PRKCE PRKDC PROC PRR11 PRR14L PRRC2B PSMD12 PSMD5 PTBP3 PTEN PTGES3 PTK2 PTPRA PTPRJ PTRH2
PXDN QSER1 RAB31 RAB6A RACK1 RAD18 RAD23B RAD51B RAD9A RAP1B RBL1 RBM15 RBM39 RBMS1 RBPMS RCOR1 RERG REV3L RFWD3 RFX7 RHOD RMND1 RNASE3 RNF121 RNF216
RNF24 RORA RPL12 RPL13A RPL14 RPL27A RPL30 RPL36A RPL37A RPL4 RPL7A RPRD1A RPRD2 RPS18 RPS2 RPS29 RPS3 RPS6KB1 RPS7 RRP1B RRP36 RSL1D1 RTN4 SCAI SCCPDH
SCD SDC4 SDK1 SEPTIN11 SEPTIN9 SERPINA3 SETD3 SF3B1 SF3B2 SF3B3 SFPQ SH3BGRL SIDT1 SIPA1L3 SKA2 SLC12A2 SLC16A7 SLC1A5 SLC39A6 SLC4A7 SLC7A1 SLC9A7 SMAD3 SMARCA4 SMARCC1
SMC1A SMC4 SMCHD1 SMURF1 SMYD3 SNRPD2 SORT1 SPIDR SPRED2 SREBF2 SRGAP2 SRPK2 SRRM2 ST8SIA6 STAU1 STIL STRN3 SUCO SULF2 SUPT16H SYNE2 SYNGAP1 SYT12 SYTL2 TAF1
TAF3 TAF4 TANC2 TASOR2 TATDN1 TBC1D5 TBL1XR1 TCERG1 TCF20 TENT4A TET2 TET3 TFF1 THADA THOC7 THRAP3 THSD4 TIAM1 TM9SF3 TMEM245 TMX1 TNPO2 TNRC18 TOM1L2 TOP1
TOP2A TPR TPST1 TPX2 TRAP1 TRAPPC9 TRIM24 TRIM27 TRIM28 TRIO TRPM7 TUBA1B TUBD1 U2SURP UBA1 UBC UBE2K UBE3A UBR2 UGDH UNK USP13 USP32 USP6NL USP9X
UVRAG VAV2 VAV3 VCP VPS72 VRK1 VTI1A WAPL WDFY3 WNK1 WWC1 XIAP XPO4 XRCC5 YLPM1 YWHAE ZBTB25 ZC3H18 ZC3H7A ZCCHC7 ZER1 ZMYND8 ZNF652 ZRANB3

Gene list: MCF7 WHI-P154 10UM 24H
